Organism: Homo sapiens
Source: Enrichr library RNAseq Automatic GEO Signatures Human
Set type: genes differentially expressed between conditions of a GEO RNA-seq study

Up-regulated or higher (250):
AACS, ABCD1, ABHD5, AC024560.3, AC097374.2, AC145212.2, ACAD10, ACOX1, ADAMTS4, ADAMTS9, ADAMTSL2, ADCY10P1, ADGRL1, AKAP1, AKR1C2, AKR1C3, AL354822.1, ALDH1A3, ALG9, ANKRD20A3P, APEX2, ARHGAP32, ATL2, ATP5MC3, ATP6V1A,
B3GNT5, BAZ2A, BCAR3, BDH1, BKGD, BRI3BP, BRK1, BRSK2, CCDC86, CD83, CFAP221, CHKA, CHL1, CHMP7, CIAO1, CLUH, CNDP2, COQ9, CRELD1, CRYZ, CSAD, CYB5A, DCAF8, DCXR, DESI1,
DHRS4, DHRS4L2, DMRT2, DNAH10OS, ECSIT, EFNA1, EFTUD2, EIF2B1, ELAC2, EMC3, ETFB, ETV3, FABP5, FAM107B, FAM117A, FASN, FASTKD4, FDXACB1, FITM2, FKBP4, FNTB, FOXP4, GALE, GATC, GBE1,
GDF11, GIPR, GJC1, GLUD2, GNE, GNG2, GPD1L, GSTK1, GTF2I, GTF3C2, GTF3C5, HCAR1, HEBP2, HIVEP3, HMCES, HMOX2, HOXA9, HOXB4, HSPE1, HYAL3, IMP4, INTS4, IPO5P1, JAG2, KIF1B,
LAP3P2, LBR, LDAH, LGR4, LIN52, LRRC8B, LY9, MAFB, MAOA, MARS2, MCTS1, MDH2, MGST1, MINDY1, MMP28, MPDU1, MRM3, MRPL12, MRPL15, MRPL36, MRPL4, MRPL40, MRPL51, MRPS25, MRPS6,
MRTFB, NDRG2, NDUFA7, NDUFAF1, NDUFAF4, NDUFB10, NELFCD, NET1, NME4, NOC2L, NOP16, NOP2, NRN1, PARP1, PC, PCBP3, PDP2, PDPK2P, PEG3, PEMT, PGRMC1, PIM3, PLXNB3, PMPCA, PNKD,
POLR1A, POLR1E, PPA1, PPP2R1B, PRMT7, PRPH2, PTGER3, QRSL1, RAC3, RAD54L2, RASD2, RCE1, RCL1, RDH13, RERE, RGS12, RGS17, RILP, RP11-113D6.10, RPH3AL, RREB1, RRN3, RRP36, RRP8, RRP9,
RTEL1, RTN4RL1, RXRA, SACK1H, SAMM50, SCARB1, SDHD, SEMA4G, SFXN4, SHC1, SIK2, SLC18B1, SLC25A18, SLC25A19, SLC25A51, SLC36A4, SLC5A6, SMARCD1, SMIM3, SMIM8, SMYD4, SNX10, SNX16, SPIRE2, SPR,
SRGAP3, ST6GALNAC4, STARD7, STAT5A, STOM, SUGP2, SUOX, TACO1, TAMM41, TDRP, TEKT4P2, TENT5C, TFEB, TFRC, THRA, TIMM17A, TLCD4, TLN2, TMBIM1, TMEM121B, TMEM126A, TMEM131L, TMEM37, TMTC4, TNFRSF21,
TOB2, TOMM40L, TOMM5, TOX2, TRIM35, TSPAN14, TTC38, TTLL12, UBE2G2, UBQLN4, UMPS, UNC5C, UNG, UQCR10, URGCP, UROS, UTP4, UVRAG, VPS45, WDR59, WDR77, XRRA1, ZFHX2, ZFP92, ZNF697

Down-regulated or lower (250):
ABI2, ADAMTS14, ADGRD1, AHR, AKT3, ALCAM, AMOTL2, ANKH, ANKRD50, AOPEP, ARHGAP10, ARHGAP22, ARHGAP29, ARHGEF10, ARHGEF25, ARHGEF28, ARL4D, ARMC9, ASAP2, ASPHD2, ATP10D, ATP2B1, AUTS2, B4GALT4, BICC1,
BMERB1, BMP6, C12orf75, C1DP1, CACNB1, CACNB4, CARMIL1, CASP4, CCDC149, CCDC170, CCDC8, CCN2, CDH4, CFH, CFHR3, CH17-5A7.1, CHIC2, CMKLR2, COLGALT2, CPT1A, CREB3L1, CSGALNACT1, CSGALNACT2, CSTA, CYP27C1,
DACT1, DAPK1, DDX11L2, DENND2B, DIAPH3, DLG3, DR1, EDN1, EEIG2, EPHA5, ERBIN, ERCC6, ERN1, EVA1A, EXT1, FAM111A, FAM180A, FGF14, FGL2, FHL2, FMN2, FOXC2, FRMPD4, FRY, FYRD1,
FZD1, FZD6, GATA6, GCNT1, GDF6, GLI2, GNB4, GPR158, GPR176, GPX8, GRK5, GUCY1A2, HERPUD2, HGF, HHIP, HMGA2, HRH1, HTR2B, IDS, IFIT1, IFIT2, IFIT5, IGFBP7, INPP4B, ITGB8,
ITGBL1, JADE1, JAM3, JCAD, JDP2, KCNT2, KCTD16, KLF2, KLF5, LAMA1, LIMS2, LRRC8D, LRRK2, LTBP1, MAMDC2, MCFD2, MCTP2, MCU, METTL27, MEX3B, MGARP, MICAL2, MICB, MSRB3, MYADM,
MYO10, MYOCD, NALCN, NALF1, NAP1L1P1, NAP1L3, NAV3, NCOA3, NDC80, NIBAN1, NOG, NR2F1, NR2F2, NRXN3, NT5C2, NTN4, OLAH, OLFML2A, OSR1, OTULINL, PAWR, PBK, PCDHGB3, PCGF5, PCNX2,
PCNX4, PDCD6IPP2, PDE1A, PDE1C, PDE5A, PDGFD, PDP1, PGM2, PLAGL1, PLCE1, PLK2, PLS3, PMAIP1, PNMA2, POLH, PRDM5, PRKCH, PRKCZ, PRKD1, PRKG1, PROS1, PROSER2, PRR16, PTCH1, PTPN9,
PTX3, RAB39B, RAB3B, RAB40A, RAPH1, RBBP8, RIN3, ROR1, RP11-382A20.3, RTKN2, SBSPON, SCG5, SCN9A, SCRN1, SCUBE3, SFRP1, SGCE, SGTB, SH3RF1, SH3RF3, SHC3, SHROOM3, SIAH2, SIPA1L1, SLC12A6,
SLC1A4, SLC2A3, SLC38A1, SLC9A7, SMURF2, SNX18, SNX24, SOCS5, SOD3, SORBS2, SPINT2, SSPN, STARD5, STING1, STX2, STXBP5, SVEP1, SWAP70, SYNPO2, SYT14, TAFA5, TBC1D2, TBC1D8, TCF21, TDRD9,
TGIF1, THSD4, THSD7B, TIPE3, TMEM130, TMEM178B, TMEM200A, TMEM237, TNFRSF11B, TPCN1, TRABD2B, TRH, TRIM59, TRNP1, TRPC6, TSPAN5, TUFT1, UACA, UHRF2, UNC13A, WEE1, XAF1, ZC3H12C, ZFHX4, ZNF365

Gene list: Newly-Formed Normal-Weight Polycystic Ovary GSE156067 1
Study: GSE156067
